Organism: Homo sapiens
Source: Harmonizome dataset LINCS L1000 CMAP CRISPR Knockout Consensus Signatures
Set type: gene perturbation
Association: gene-gene associations by differential expression of gene A following perturbation of gene B
Measurement: gene expression by L1000 assay

Increased expression (250):
USP7, GAPDH, CEACAM5, S100A9, S100A8, HBB, LGALS13, CEACAM6, SELL, CASP10, IFITM1, EPHB2, FCN1, LEF1, GPA33, FABP1, TSPAN7, PAK1, ENO2, VSNL1, L1TD1, ATP10B, SELENBP1, NOX1, RUBCNL,
OLFM4, CEMIP, SLC39A8, CFI, PSAT1, LCN2, SATB2, PRUNE2, HSD17B6, CXADR, SCNN1A, SORD, MMP12, TLR4, MNDA, CEACAM7, CD3D, SYBU, NELL2, CLCA1, SNCA, PDZK1IP1, PIP5K1B, LGR5, TADA2A,
CASP1, C7, TAL1, GCA, RARRES2, CDH3, LY86, GLOD4, PI3, ST6GAL1, NEBL, S100A12, ITGA4, SFTPD, XPO7, CXCL14, AMACR, AQP9, CLIC5, STEAP1, ALDH1A2, KRCC1, LEFTY1, CDH1, PLN,
DPYD, LRP4, PRKCA, ANOS1, ARID4A, GAP43, HLA-DQA1, TMEM255A, NSG1, CLNS1A, SERINC5, SERPINB9, JCHAIN, RNF43, ALOX5, ALOX5AP, SPOCK2, GSTA4, AQP3, NME4, AGTR1, CD1D, PLAT, CXCL12, GIMAP4,
MAP2K5, CPOX, TSPAN8, LTA4H, LST1, MYH10, GGH, MAP2K6, ADH1B, HSD11B2, CYP2B6, CARHSP1, CD48, TFF3, LTF, EDEM3, NCF2, CYTIP, EMP2, CDC42EP3, RHOT1, FERMT1, DACH1, BCL11A, ACOX2,
DPYSL3, FAR2, ASNSD1, CDH2, STK38L, EIF2AK2, MYRIP, DIAPH2, CALML4, ABCA8, RCBTB2, MUC2, ATP6V1B2, KCNQ1, EIF1AY, CH25H, DHCR24, APIP, SERPINA1, BLVRB, ST3GAL6, DEFA6, GSTO1, CELF2, LXN,
GALNT6, DNMT3A, TMPRSS2, CHPT1, NFE2L3, CTSS, LRIF1, LCK, PLA2G2A, UGT2B17, ACP3, WFDC2, LPXN, CCR2, DMBT1, BPHL, LAMP3, FGR, CTSH, FAXDC2, PLSCR4, SULT1B1, GALNT12, CD2, NRN1,
GPR65, ESD, GIMAP6, SPINK4, ECI2, ATP1A1, ATRAID, MSMO1, CDX1, KRT20, ASH2L, TCEAL1, BCHE, STMN2, IFITM2, MAL, DEFA4, MPP1, MYB, NQO2, ASF1A, KRT1, DPEP1, CYP2A6, AHSP,
SERPINB4, SPINK5, ANG, S100A7, ITGAM, PRDX2, FLOT1, ARG1, RPP40, HMGN4, FCGR3B, MARCKS, GREM1, SH2B3, CLEC4A, HBD, ATG3, RDH11, TYROBP, CNOT8, CEACAM1, COG2, GIMAP5, TCF7, CNN3,
PSIP1, RNASE2, PELI2, UQCRC2, IL33, SAMSN1, COX6B1, KIFAP3, NIPSNAP1, SERPINB3, NUDT4, NEDD9, SMAGP, DNASE1L3, DUOX2, CLCN3, RETREG1, PCCA, CADPS2, SERPINF1, PARM1, CEP68, CNOT4, PSME1, RNF5

Decreased expression (249):
PEG10, GOLGA8A, SLC38A1, PROM1, NEAT1, GNG11, TM9SF3, KRT7, CRYAB, TIMM22, GSTM3, TFPI2, KRT19, TPBG, VTCN1, KRT14, SGCE, KRT17, PLAAT3, AREG, XIC, AMIGO2, PLK2, POLR2D, WSB1,
GAREM1, DUSP2, PILRB, PFKL, PERP, PFN2, FBN2, HOXC10, CBX6, CTSZ, ANPEP, NFIB, KCNJ16, RIN2, PXDC1, MAGEA3, TRPS1, HSPA1A, PFKFB3, BMP2, RRBP1, SPATA20, CPSF1, CLU, BBX,
BLNK, PLXNB2, BIK, SIK1, CPM, FADS3, KRT23, EFHD1, DYNLL1, ADAMTS5, SERPINB2, NOTCH2NLA, NXN, MXRA7, TYMP, MN1, IER5, ZNF91, KLF9, ASPH, IPO13, TENT5A, FST, CADM1, MGLL,
BRD4, TGFB1, MTCL1, GLA, HSD17B2, KDELR3, AGAP1, IGSF3, SDC4, ELF5, PAX5, PDE4DIP, NBPF10, PTHLH, OLFML2B, TIMP1, RBPMS, KLF6, MARCHF6, C21orf91, PPP1R1A, JUP, PLXND1, BTBD3, ANO1,
SNAI2, SNRNP70, GNA11, HIP1R, PMP22, GPR137B, IGF2BP3, TES, ZSWIM8, EZR, PHACTR2, PDCD6, GABRP, DGKZ, STK25, DUSP5, AKR1C2, LOXL2, BICC1, COL6A2, DHRS2, FTH1, VNN1, GPRC5B, SLC2A6,
KLHL24, PNN, AMDHD2, GSDME, PENK, TOB1, UPK1B, APOD, FHIP2B, ANKRD12, ENPP2, TMEM259, PLIN1, TM4SF4, CARD10, TUFT1, CSRP2, HMOX1, KRAS, SOX9, ATP13A3, DOCK9, EVA1B, ABCA2, MITF,
ABHD3, COL16A1, HOXC6, TFRC, SLC39A4, BASP1, DLGAP4, KRT18, DSP, MARK2, NOTCH1, DKK1, IRX5, PTN, AKAP12, HSPA8, PFKP, DLX5, DYNC1LI2, BCAS4, WWC1, GRAMD2B, PDE10A, MBL2, OPLAH,
SH3GLB2, ASAP2, RNF115, EHBP1L1, SRRT, SIX2, LHFPL2, DAB2, NID2, SLC3A1, AKAP17A, MYOF, TFF2, RAB40B, TNK2, DIO2, GPAA1, AKR1B1, LAPTM4B, MBD1, VAMP8, SOBP, PDLIM4, PUF60, SOCS2,
CXCL9, GPX3, SMURF1, PTP4A3, HIC2, IFT122, SLC12A7, DGCR8, EFHC1, NCALD, TMPRSS4, SFRP1, MGAT4B, PPP1R13B, BOP1, PLOD2, NPC1, SDC2, ZBTB35, COL4A2, TRABD, OFD1, CDR2L, AKR1C1, SKIC2,
JUNB, RYBP, AGRN, SCAF11, CXCL5, HOXB2, TENT4A, CCND1, CD40, PTK2, SYNM, MYBL1, HSPA6, NCOA3, SYNE1, COL15A1, HNRNPDL, FBXO41, TM4SF1, ACAN, ATP13A1, NBEA, ARHGAP29, CYP26B1

Set: TMEM158
transmembrane protein 158 (NCBI Entrez Gene Database, 25907)
Link: https://ncbi.nlm.nih.gov/gene/25907
